# CC-401

Organism: Homo sapiens
Source: PTMsigDB
Category: sites that change under a drug in P100 assays

Proteins with sites that go up (81):
- GEMIN7 (gem nuclear organelle associated protein 7): T3 up
- LMNA (lamin A/C): S22 up; S404 up
- HOMEZ (homeobox and leucine zipper encoding): T451 up
- SLBP (stem-loop histone mRNA binding protein): T171 up
- KHDRBS1 (KH RNA binding domain containing, signal transduction associated 1): S20 up
- RPLP2 (ribosomal protein lateral stalk subunit P2): S102 up
- HSF1 (heat shock transcription factor 1): S363 up
- KIAA0232 (KIAA0232): S1103 up
- PSIP1 (PC4 and SRSF1 interacting protein 1): S443 up
- RAB11FIP5 (RAB11 family interacting protein 5): S296 up
- TFPT (TCF3 fusion partner): S249 up
- TNIP1 (TNFAIP3 interacting protein 1): S266 up
- RPLP1 (ribosomal protein lateral stalk subunit P1): S101 up
- PRKCA (protein kinase C alpha): S226 up
- SLTM (SAFB like transcription modulator): S1002 up
- PLEKHA5 (pleckstrin homology domain containing A5): S855 up
- PLEKHO2 (pleckstrin homology domain containing O2): S390 up
- PPFIBP1 (PPFIB scaffold protein 1): S37 up
- MAP3K11 (mitogen-activated protein kinase kinase kinase 11): S524 up
- CDK17 (cyclin dependent kinase 17): S180 up
- MIDEAS (mitotic deacetylase associated SANT domain protein): S923 up
- ALS2 (alsin Rho guanine nucleotide exchange factor ALS2): S1335 up
- NUMA1 (nuclear mitotic apparatus protein 1): S1225 up
- LIMA1 (LIM domain and actin binding 1): S604 up
- H1-10 (H1.10 linker histone): S31 up
- PGM2 (phosphoglucomutase 2): S165 up
- C9orf78 (chromosome 9 open reading frame 78): T253 up
- AHNAK (AHNAK nucleoprotein): S5752 up
- JPH2 (junctophilin 2): S469 up
- TERF1 (telomeric repeat binding factor 1): T371 up
- NUP93 (nucleoporin 93): T766 up
- AFAP1L1 (actin filament associated protein 1 like 1): S747 up; S745 up
- NCBP1 (nuclear cap binding protein subunit 1): S22 up
- RSL1D1 (ribosomal L1 domain containing 1): S427 up; S361 up
- NPHP4 (nephrocystin 4): S142 up
- DPYSL2 (dihydropyrimidinase like 2): S522 up; T509 up
- MLLT1 (MLLT1 super elongation complex subunit): S475 up
- PPIG (peptidylprolyl isomerase G): S356 up
- SMARCA5 (SNF2 related chromatin remodeling ATPase 5): S116 up
- GFPT1 (glutamine--fructose-6-phosphate transaminase 1): S261 up
- MTUS1 (microtubule associated scaffold protein 1): S1245 up
- PDLIM7 (PDZ and LIM domain 7): T251 up
- ARHGAP35 (Rho GTPase activating protein 35): S1179 up
- LIMCH1 (LIM and calponin homology domains 1): S231 up
- EIF4G1 (eukaryotic translation initiation factor 4 gamma 1): S1187 up; S1185 up
- CSNK2B (casein kinase 2 beta): S209 up
- MISP (mitotic spindle positioning): S394 up
- TOP2A (DNA topoisomerase II alpha): S4 up
- AKIRIN2 (akirin 2): S21 up
- NUP107 (nucleoporin 107): S86 up
- RPL30 (ribosomal protein L30): S10 up
- TOP2B (DNA topoisomerase II beta): S1581 up
- TLE1 (TLE family member 1, transcriptional corepressor): S286 up
- TSC22D4 (TSC22 domain family member 4): S165 up
- LIN54 (lin-54 DREAM MuvB core complex component): S310 up
- ERBIN (erbb2 interacting protein): S1179 up
- CNOT12 (CCR4-NOT transcription complex subunit 12): S672 up; S1545 up
- YTHDC2 (YTH N6-methyladenosine RNA binding protein C2): S1221 up
- EIF4ENIF1 (eukaryotic translation initiation factor 4E nuclear import factor 1): S587 up
- ZC3H18 (zinc finger CCCH-type containing 18): S868 up
- DNTTIP1 (deoxynucleotidyltransferase terminal interacting protein 1): S161 up
- BACC1 (BPTF associated chromatin complex component 1): S36 up
- PPP1R1B (protein phosphatase 1 regulatory inhibitor subunit 1B): S45 up
- BTF3 (basic transcription factor 3): S158 up
- AJUBA (ajuba LIM protein): S263 up
- MTFR1 (mitochondrial fission regulator 1): S119 up
- CTNNB1 (catenin beta 1): S552 up
- PUM1 (pumilio RNA binding family member 1): S209 up
- ARHGEF16 (Rho guanine nucleotide exchange factor 16): S174 up; S191 up
- CAP1 (cyclase associated actin cytoskeleton regulatory protein 1): S308 up
- RIMS2 (regulating synaptic membrane exocytosis 2): S400 up
- ANLN (anillin, actin binding protein): S323 up
- ANXA2 (annexin A2): S127 up
- FGD1 (FYVE, RhoGEF and PH domain containing 1): S82 up
- EEF2 (eukaryotic translation elongation factor 2): T57 up
- TASOR (transcription activation suppressor): T921 up
- TK1 (thymidine kinase 1): S13 up
- ZNF740 (zinc finger protein 740): S44 up
- SPHK2 (sphingosine kinase 2): S387 up
- KIAA1217 (KIAA1217): S357 up
- DOCK7 (dedicator of cytokinesis 7): S1421 up

Proteins with sites that go down (59):
- RBM15B (RNA binding motif protein 15B): S267 down
- EPB41L2 (erythrocyte membrane protein band 4.1 like 2): S598 down
- FRMD4A (FERM domain containing 4A): S604 down
- EMD (emerin): S171 down
- PRICKLE2 (prickle planar cell polarity protein 2): S695 down
- TTYH3 (tweety family member 3): S496 down
- SPATS2L (spermatogenesis associated serine rich 2 like): S135 down
- TPM3 (tropomyosin 3): S284 down
- HNRNPM (heterogeneous nuclear ribonucleoprotein M): S575 down
- NUFIP2 (nuclear FMR1 interacting protein 2): S212 down
- NCAM1 (neural cell adhesion molecule 1): S784 down
- TSEN2 (tRNA splicing endonuclease subunit 2): S215 down
- TRIM56 (tripartite motif containing 56): T442 down
- BAG3 (BAG cochaperone 3): S279 down
- DSN1 (DSN1 component of MIS12 kinetochore complex): S58 down
- RERE (arginine-glutamic acid dipeptide repeats): S1266 down
- PRKAA2 (protein kinase AMP-activated catalytic subunit alpha 2): S377 down
- CWC25 (CWC25 spliceosome associated protein): S218 down
- ABCF1 (ATP binding cassette subfamily F member 1): S166 down
- MAP4 (microtubule associated protein 4): S1010 down
- CC2D1A (coiled-coil and C2 domain containing 1A): S455 down
- AUTS2 (activator of transcription and developmental regulator AUTS2): S1233 down
- GRB10 (growth factor receptor bound protein 10): S476 down
- EVL (Enah/Vasp-like): S354 down
- MYO18A (myosin XVIIIA): S2020 down
- TNFAIP3 (TNF alpha induced protein 3): S645 down
- RAP1GAP (RAP1 GTPase activating protein): S484 down
- FOXK2 (forkhead box K2): S398 down
- SMARCA4 (SWI/SNF related BAF chromatin remodeling complex subunit ATPase 4): S1417 down
- TERF2 (telomeric repeat binding factor 2): S365 down
- AFDN (afadin, adherens junction formation factor): S1799 down
- ABI1 (abl interactor 1): S225 down; S323 down
- DKC1 (dyskerin pseudouridine synthase 1): S494 down
- NSFL1C (NSFL1 cofactor): S140 down
- PANK2 (pantothenate kinase 2): S169 down
- MKI67 (marker of proliferation Ki-67): S357 down
- CRTC1 (CREB regulated transcription coactivator 1): S113 down
- CHD4 (chromodomain helicase DNA binding protein 4): S1535 down
- ZC3H13 (zinc finger CCCH-type containing 13): S1208 down
- MAST2 (microtubule associated serine/threonine kinase 2): S92 down
- FLNA (filamin A): S1084 down
- CDK12 (cyclin dependent kinase 12): S685 down
- GTF3C1 (general transcription factor IIIC subunit 1): S603 down
- NELFB (negative elongation factor complex member B): S557 down
- MCM7 (minichromosome maintenance complex component 7): S365 down
- MICAL3 (microtubule associated monooxygenase, calponin and LIM domain containing 3): S1649 down
- PPHLN1 (periphilin 1): S73 down
- PA2G4 (proliferation-associated 2G4): S2 down
- SVIL (supervillin): S707 down
- MACF1 (microtubule actin crosslinking factor 1): S1367 down
- VASP (vasodilator stimulated phosphoprotein): S239 down
- CD2AP (CD2 associated protein): S224 down
- MDC1 (mediator of DNA damage checkpoint 1): S168 down
- CARHSP1 (calcium regulated heat stable protein 1): S30 down
- CD44 (CD44 molecule (IN blood group)): S706 down
- CFL1 (cofilin 1): S3 down
- NUP160 (nucleoporin 160): S1157 down
- CFL2 (cofilin 2): S3 down
- HACD3 (3-hydroxyacyl-CoA dehydratase 3): S114 down

Proteins with sites that go both ways (2):
- SRRM1 (serine and arginine repetitive matrix 1): S626 down; S560 up; S562 up; S450 down
- SRRM2 (serine/arginine repetitive matrix 2): S2702 up; T2289 down
